# Cysteamine (hydrochloride)_NCI-H596

Organism: Homo sapiens
Source: Harmonizome dataset Tahoe Therapeutics Tahoe 100M Perturbation Atlas
Set type: drug perturbation
Association: gene-drug perturbation associations by differential expression of gene following drug perturbation
Measurement: gene expression by RNA-seq

Cysteamine (hydrochloride) perturbation in NCI-H596 cell line (Tahoe Therapeutics)

Increased expression (93):
GAPDH, FN1, PITPNC1, ENO1, ANXA2, DSCAM, LMO7, MMP1, GPRC5A, TPM4, LAMC2, ATXN1, POTEF, ERO1A, GDA, ERC2, TPT1, NDRG1, ZC3H11A, IMMP2L, HMGA2, NKD1, CD55, NAV2, DSPP,
MYO1E, PTMA, ASPH, SLC38A2, RPS19, PABPC1, EIF3A, EZR, PRKCA, MMAB, CTNNB1, CTNND1, RPS6, SMYD3, KTN1, COL5A2, RBMS3, DDX1, SDC4, SOX5, MAGI2, RPS12, ZSWIM6, NAMPT, BPTF,
IGF2BP2, KCNMA1, PDE10A, SLC7A11, TMOD3, JMJD1C, RPL12, BIRC6, TAS2R14, FTL, DIAPH2, AGAP1, B2M, RAD51B, RPS8, AKAP12, MED13L, SERPINE1, MAML2, USP34, SEMA3A, GBE1, ACTG1, AKAP13, TRIO,
EFNA5, NALF1, MYOF, RPL19, CUX1, SEC31A, GNAS, RABGEF1, P4HA1, EXT1, COL6A3, RBPJ, BRIP1, MAML3, HERC4, ARPC2, YWHAZ, FAT1

Decreased expression (94):
PDE4D, PDE3A, KMT2C, ZC3HAV1, SLC2A13, VIM, CDH13, ELOVL5, HSPA5, PRKD3, CACNA2D3, RIGI, AOPEP, BBX, SHANK2, LIMS1, FNDC3A, CPEB4, DOCK4, DLG1, HNRNPU, SRPK2, EGFR, CTIF, PDLIM5,
PLCB1, HSPH1, SAMD4A, THSD4, NAP1L1, NUFIP2, MARCHF7, DCBLD2, YWHAG, PARD3, KCNQ5, ESYT2, KDM2A, APP, HSP90B1, GPC6, PSD3, HNRNPD, NR3C1, DPP10, CERS6, NFAT5, TCF12, SRGAP1, UBE2E2,
PLEKHA5, REV3L, ATP9B, NBEAL1, TAX1BP1, TMSB10, GRB10, WDFY3, TXNRD1, RORA, GMDS, ALCAM, RASSF8, DST, ITGB1, ZFAND3, COL6A1, WSB1, ADAMTS6, HSP90AA1, INHBA, SMAD3, PRRC2C, GPHN, RBM25,
COL8A1, P4HB, UBR5, LUC7L3, MAP4K4, TENM3, SPAG9, VMP1, CANX, ITGA2, DOCK5, SLTM, TAF15, CD44, HNRNPA2B1, SETD5, HSP90AB1, FNDC3B, GOLGA4
